Organism: Homo sapiens
Source: Enrichr library LINCS L1000 Chem Pert
Set type: genes differentially expressed after treatment with a drug or compound
Resource: https://clue.io/

Up-regulated or higher (96):
MAP2K2, OGT, TLR5, RHOV, SLC29A1, SOS2, PLXNA1, DDX60, SSTR3, CBLL1, RIMS2, NAXD, GDI2, XK, NOTCH1, HNRNPH2, SRGN, IER3, ZNF329, HTR3A, PRX, ZNF287, ERC2, CYP2E1, SNTB2,
SNAPC3, AKR1C3, CAST, PTK2B, FAM149B1, C2CD5, SPINK2, AGL, LOC440434, CEP76, PODXL, SLC22A1, SIKE1, SQLE, PLS3, CAPZA2, PLSCR2, MTMR7, SPIDR, ESR1, DSG2, BNC2, FRS2, CYP3A43, DOCK6,
ATP2C1, NPRL3, SLC30A10, GFI1, HNF4A, MAPRE3, EDA, PGRMC1, UBQLN2, NCR3, PHKB, RFX1, LDB3, SEC61A2, BCAT2, EPHA3, HLTF, NQO2, STK39, PEA15, RNASEH2A, EPHX2, NPEPL1, REEP4, GPR65,
PLP1, RFPL2, PODNL1, HNRNPH3, ADH5, CDK10, AP1M2, SOD2, ITCH, LDLRAP1, CDC42, GNL3L, SLC38A6, FBXO9, SPN, AAK1, MNAT1, SPPL2B, SRC, ELP4, PLXDC1

Down-regulated or lower (60):
- ABCF2 (ATP binding cassette subfamily F member 2)
- ACOX1 (acyl-CoA oxidase 1)
- ADAMTS8 (ADAM metallopeptidase with thrombospondin type 1 motif 8)
- ADRB3 (adrenoceptor beta 3)
- AKAP1 (A-kinase anchoring protein 1)
- APOC4 (apolipoprotein C4)
- ARID5B (AT-rich interaction domain 5B)
- ASPN (asporin)
- ATRX (ATRX chromatin remodeler)
- AURKA (aurora kinase A)
- BEX4 (brain expressed X-linked 4)
- BMP1 (bone morphogenetic protein 1)
- BRCA2 (BRCA2 DNA repair associated)
- BRD4 (bromodomain containing 4)
- CACNA1I (calcium voltage-gated channel subunit alpha1 I)
- CCND3 (cyclin D3)
- CD8B (CD8 subunit beta)
- CDK5R1 (cyclin dependent kinase 5 regulatory subunit 1)
- CEP135 (centrosomal protein 135)
- CTSD (cathepsin D)
- CUL3 (cullin 3)
- DCAF11 (DDB1 and CUL4 associated factor 11)
- EPS8 (EGFR pathway substrate 8, signaling adaptor)
- EXOSC4 (exosome component 4)
- FSTL3 (follistatin like 3)
- GATA3 (GATA binding protein 3)
- GLUL (glutamate-ammonia ligase)
- HFE (homeostatic iron regulator)
- HOXD10 (homeobox D10)
- ILF2 (interleukin enhancer binding factor 2)
- ITGB3 (integrin subunit beta 3)
- KIF14 (kinesin family member 14)
- NCK2 (NCK adaptor protein 2)
- NPBWR2 (neuropeptides B and W receptor 2)
- NR2F6 (nuclear receptor subfamily 2 group F member 6)
- NR4A2 (nuclear receptor subfamily 4 group A member 2)
- NRIP3 (nuclear receptor interacting protein 3)
- NRP1 (neuropilin 1)
- PLK1 (polo like kinase 1)
- PMP22 (peripheral myelin protein 22)
- PMPCA (peptidase, mitochondrial processing subunit alpha)
- PNLIPRP2 (pancreatic lipase related protein 2 (gene/pseudogene))
- PPP2R5B (protein phosphatase 2 regulatory subunit B'beta)
- PTPRK (protein tyrosine phosphatase receptor type K)
- REX1BD (required for excision 1-B domain containing)
- SFI1 (SFI1 centrin binding protein)
- ST3GAL6 (ST3 beta-galactoside alpha-2,3-sialyltransferase 6)
- TCF12 (transcription factor 12)
- TES (testin LIM domain protein)
- TPI1 (triosephosphate isomerase 1)
- ZNF783 (zinc finger protein 783)
- ZNF79 (zinc finger protein 79)
- ZNHIT2 (zinc finger HIT-type containing 2)
- ZNHIT3 (zinc finger HIT-type containing 3)
- ZNHIT6 (zinc finger HIT-type containing 6)
- ZSCAN12 (zinc finger and SCAN domain containing 12)
- ZSCAN16 (zinc finger and SCAN domain containing 16)
- ZSCAN18 (zinc finger and SCAN domain containing 18)
- ZSCAN2 (zinc finger and SCAN domain containing 2)
- ZYX (zyxin)

Gene set: CPC006 NCIH596 6H-niguldipine hydrochloride-10.0
